Set: LJP006 HCC515 24H-CGP-60474-0.37
Species: Homo sapiens
Database: Enrichr library LINCS L1000 Chem Pert
Set type: genes differentially expressed after treatment with a drug or compound
Resource: https://clue.io/

Up-regulated or higher (225):
ABCA1, ACKR3, ADGRF5, AIF1, ALDH1A3, ALDH5A1, ANGPTL2, ANK3, ANKRD10, ANOS1, APLP2, APOC2, AQP9, ASAH1, ASPN, ATF3, ATP2C1, ATP5F1D, ATP6AP1, ATXN1, BCHE, BHLHE40, BSG, CA11, CADM1,
CCDC85B, CCL20, CCL4, CCL5, CCL8, CCN1, CCN2, CD302, CD47, CD48, CD9, CD96, CDKN1C, CEACAM6, CELF2, CFI, CH25H, CHI3L1, CLC, CLU, COL1A2, COL6A1, COLEC12, CPE, CPQ,
CST7, CTSA, CTSB, CTSC, CTSS, CTSW, CTTN, CXCL10, CXCL8, CYBB, CYP2J2, DSP, DST, DUSP10, DUSP2, ECM1, EFNB2, EGR1, EGR2, EGR3, EIF5A, EMP1, ENPEP, EPB41L3, EPHX1,
EZR, F2R, F3, F8, FCGR3B, FGF13, FMO2, FOLH1, FOSB, FOSL1, FRZB, GADD45A, GADD45B, GAP43, GNLY, GPM6A, GPX1, GPX3, GSTT1, GULP1, GUSBP3, H1-2, H2BC5, H4C8, HBB,
HBEGF, HLA-DPA1, HLA-DQA1, HLF, HMGA2, HMOX1, ICAM1, IDS, IFI27, IFI30, IFI6, IFIT1, IFIT2, IFITM1, IGFBP3, IGFBP7, IL2RB, ISG15, JUNB, KCNAB2, KDR, KYNU, LAMP1, LAMP2, LAMP3,
LGALS3, LY86, MAFB, MAFF, MAN2B1, MAP3K8, ME1, MFAP2, MIR22HG, MME, MPPED2, MT1E, MX2, MXI1, MXRA7, MYC, NAMPT, NCF1C, NQO2, NR1D2, NR4A1, NR4A2, NR4A3, NRN1, NTRK3,
P2RX5, PAM, PCBP2, PDE2A, PDE8B, PDGFD, PER3, PERP, PFKL, PFN2, PGK1, PHACTR1, PHLDA2, PI3, PLAU, PLS3, PLTP, PMAIP1, PRF1, PROS1, PRSS21, PRSS8, PSAP, PTCH1, RAB11FIP1,
RABAC1, REEP5, REL, RETREG1, RIOK3, RND3, ROBO1, RPL31, RUNX3, SC5D, SCPEP1, SERPINB2, SERPINF1, SFN, SFTPA2, SFTPC, SKP1, SLC39A4, SLC39A6, SMAD3, SNX10, SPOCK1, STAP2, STC1, TENT5A,
TGFB1, THBD, THBS1, THY1, TICAM1, TIMP3, TIPARP, TMEM45A, TNFAIP3, TPD52, TPP1, TRBC1, TRIB1, TRIO, TSPAN7, TUBB2A, TUBB2B, TUSC3, TYROBP, UBE2C, USP6NL, VDAC1, VEGFA, WIF1, ZNF91

Down-regulated or lower (106):
- HSPA2 (heat shock protein family A (Hsp70) member 2)
- MBNL1 (muscleblind like splicing regulator 1)
- THAP11 (THAP domain containing 11)
- TM4SF4 (transmembrane 4 L six family member 4)
- DND1 (DND microRNA-mediated repression inhibitor 1)
- GRSF1 (G-rich RNA sequence binding factor 1)
- TBL1XR1 (TBL1X/Y related 1)
- TLE4 (TLE family member 4, transcriptional corepressor)
- RFC4 (replication factor C subunit 4)
- CCT6A (chaperonin containing TCP1 subunit 6A)
- TCN1 (transcobalamin 1)
- PDS5A (PDS5 cohesin associated factor A)
- CCNA2 (cyclin A2)
- METAP2 (methionyl aminopeptidase 2)
- IMP3 (IMP U3 small nucleolar ribonucleoprotein 3)
- LBR (lamin B receptor)
- PDCD10 (programmed cell death 10)
- XBP1 (X-box binding protein 1)
- RNPS1 (RNA binding protein with serine rich domain 1)
- CA2 (carbonic anhydrase 2)
- UCK2 (uridine-cytidine kinase 2)
- RGS2 (regulator of G protein signaling 2)
- ATP1B1 (ATPase Na+/K+ transporting subunit beta 1)
- IGFBP4 (insulin like growth factor binding protein 4)
- MELK (maternal embryonic leucine zipper kinase)
- AURKA (aurora kinase A)
- CA12 (carbonic anhydrase 12)
- KPNA2 (karyopherin subunit alpha 2)
- ATAD2 (ATPase family AAA domain containing 2)
- CANT1 (calcium activated nucleotidase 1)
- ECD (ecdysoneless cell cycle regulator)
- SKP2 (S-phase kinase associated protein 2)
- ATG3 (autophagy related 3)
- PLK1 (polo like kinase 1)
- NDC80 (NDC80 kinetochore complex component)
- ATMIN (ATM interactor)
- IPO7 (importin 7)
- ZBED5 (zinc finger BED-type containing 5)
- ECT2 (epithelial cell transforming 2)
- ASF1A (anti-silencing function 1A histone chaperone)
- SPINK1 (serine peptidase inhibitor Kazal type 1)
- BUB3 (BUB3 mitotic checkpoint protein)
- TMPO (thymopoietin)
- EIF4E (eukaryotic translation initiation factor 4E)
- PTEN (phosphatase and tensin homolog)
- CDC20 (cell division cycle 20)
- TOP2A (DNA topoisomerase II alpha)
- CENPA (centromere protein A)
- SMC4 (structural maintenance of chromosomes 4)
- MED1 (mediator complex subunit 1)
- SLC38A2 (solute carrier family 38 member 2)
- RPAP3 (RNA polymerase II associated protein 3)
- KRT18 (keratin 18)
- TMEM97 (transmembrane protein 97)
- CDC25A (cell division cycle 25A)
- MPHOSPH6 (M-phase phosphoprotein 6)
- NNMT (nicotinamide N-methyltransferase)
- EIF5A (eukaryotic translation initiation factor 5A)
- TRAPPC3 (trafficking protein particle complex subunit 3)
- IVNS1ABP (influenza virus NS1A binding protein)
- DCK (deoxycytidine kinase)
- TSPYL5 (TSPY like 5)
- IGHMBP2 (immunoglobulin mu DNA binding protein 2)
- KRT15 (keratin 15)
- NCAPH (non-SMC condensin I complex subunit H)
- LSM6 (LSM6 homolog, U6 small nuclear RNA and mRNA degradation associated)
- TUBG1 (tubulin gamma 1)
- KRT14 (keratin 14)
- RFC5 (replication factor C subunit 5)
- CDC6 (cell division cycle 6)
- RAB4A (RAB4A, member RAS oncogene family)
- PWP1 (PWP1 homolog, endonuclein)
- UNG (uracil DNA glycosylase)
- DDX23 (DEAD-box helicase 23)
- CDK7 (cyclin dependent kinase 7)
- NUP37 (nucleoporin 37)
- NOL11 (nucleolar protein 11)
- VOPP1 (VOPP1 WW domain binding protein)
- NEK2 (NIMA related kinase 2)
- ENAH (ENAH actin regulator)
- RACGAP1 (Rac GTPase activating protein 1)
- RET (ret proto-oncogene)
- KIF2A (kinesin family member 2A)
- JCHAIN (joining chain of multimeric IgA and IgM)
- TXLNA (taxilin alpha)
- HSPA8 (heat shock protein family A (Hsp70) member 8)
- DKK1 (dickkopf Wnt signaling pathway inhibitor 1)
- HOXC6 (homeobox C6)
- HNRNPAB (heterogeneous nuclear ribonucleoprotein A/B)
- CDC42EP4 (CDC42 effector protein 4)
- DLGAP5 (DLG associated protein 5)
- GNAQ (G protein subunit alpha q)
- KIF20A (kinesin family member 20A)
- MRPL12 (mitochondrial ribosomal protein L12)
- ASPM (assembly factor for spindle microtubules)
- TIMM9 (translocase of inner mitochondrial membrane 9)
- BAZ1B (bromodomain adjacent to zinc finger domain 1B)
- AHNAK (AHNAK nucleoprotein)
- KEAP1 (kelch like ECH associated protein 1)
- UBE2I (ubiquitin conjugating enzyme E2 I)
- PROM1 (prominin 1)
- TTK (TTK protein kinase)
- PCNA (proliferating cell nuclear antigen)
- NIF3L1 (NGG1 interacting factor 3 like 1)
- SYNCRIP (synaptotagmin binding cytoplasmic RNA interacting protein)
- YKT6 (YKT6 vesicular SNARE protein)
